Set: MCF7 TEMSIROLIMUS 10NM 24H
Species: Homo sapiens
Database: Enrichr library Sciplex Drug Perturbation Signatures 2025
Set type: genes differentially expressed after treatment with a drug or compound
Resource: https://jaspar.elixir.no/

Up-regulated or higher (500):
AAGAB, ABCA10, ABHD18, ABHD2, ACO2, ACOT8, ACTR2, ADCY9, ADIPOR2, AFF4, AGAP1, AGO4, AHCYL1, AHNAK, AK3, AKAP9, ANK3, AOPEP, APBB2, APP, ARB2A, AREL1, ARHGAP12, ARID1B, ARID3A,
ARID4B, ARIH1, ARL15, ARL6IP1, ARSD, ASXL1, ATF7IP2, ATG5, ATOSA, ATXN1, ATXN3, BAG1, BCAR3, BCAS1, BCAS3, BCAS4, BCL2L1, BCL7A, BICDL1, BLTP3A, BMPR2, BRD10, BRWD1, BTBD7, BTBD9,
BTG1, CACNA1D, CACNG4, CADM1, CAND1, CAPN7, CAPN9, CASP9, CBFB, CCDC88C, CCDC91, CCNB1, CCSER1, CD24, CD44, CD81, CDC14A, CDK14, CDK19, CDK6, CDKAL1, CEACAM6, CELSR2, CLASP1, CLCN3,
CLDN4, CNKSR3, CNNM1, CNNM2, CNST, COBL, COBLL1, COIL, COPG1, CPA6, CPEB3, CPSF1, CREBRF, CRIM1, CSTPP1, CTNND1, CTSA, CUL3, CUX1, CYP1B1, CYRIB, DAAM1, DAND5, DBNDD1, DCAKD,
DCDC2, DCUN1D2, DCUN1D4, DDX46, DEPTOR, DIP2B, DNAJB6, DNMBP, DOCK1, DOCK4, DPH6, DSPP, DST, DTNA, DTNBP1, DZIP3, ECE1, ECI1, EEF2, EIF1, ELAPOR1, ENOSF1, ENPP1, EPC2, EPHA4,
EPN2, EPS15, ERBB3, ERMP1, ESR1, EVL, EXD3, EXOC4, EXOC5, EXOC6B, EXT2, EXTL3, FAM13B, FAM151B, FAM193A, FAU, FBXL17, FBXL20, FBXO46, FBXW11, FBXW4, FGF13, FHIT, FLNA, FLNB,
FNBP1, FOXA1, FOXK2, FOXO1, FOXO3, FOXP1, FREM2, FRMPD1, FUT8, FXYD3, FZR1, GAPVD1, GATA3, GDNF, GINM1, GLCCI1, GLS2, GNA14, GNB5, GNG12, GPRC5A, GRN, GTF2IRD1, H3C4, HECTD1,
HECTD4, HIVEP3, HMCN1, HOOK3, HS3ST3A1, HS6ST3, HSCB, IFT88, IGFBP5, ILKAP, INPP4B, INSR, IREB2, IRS1, ITCH, ITPR2, JAK1, JARID2, JUND, JUP, KANSL1, KANTR, KAT6B, KDM1A, KDM5A,
KLF6, KLHL24, KLHL27, KLHL8, KMT2E, KTN1, LARP4, LATS2, LEMD3, LGALS8, LMAN2, LPIN1, LPP, LRMDA, LRRFIP1, LRSAM1, LY6E, LYPLAL1, MACF1, MAML1, MAML3, MAN1A1, MAP3K2, MAP4, MAP4K3,
MAPK8, MARF1, MAVS, MB21D2, MCCC1, METTL16, MIA3, MIPOL1, MLPH, MOB1A, MROH1, MRTFA, MUC16, MUC5B, MYO15B, MYO9A, N4BP2L2, NADK, NAF1, NALF1, NAV1, NBEA, NBPF12, NCKAP5, NCOA6,
NDUFAF6, NDUFB9, NEBL, NEDD4L, NEDD9, NHS, NIBAN2, NIPAL2, NIPBL, NKTR, NOS1AP, NOTCH3, NRP1, NT5C2, NUMB, NXNL2, OSBPL9, OSGIN2, OSTM1, OTUD7B, OVOL2, PACS1, PAIP2, PARD3, PARD3B,
PARD6B, PATJ, PAWR, PBX1, PCED1B, PCLO, PCNX1, PCNX2, PDCD6, PDPR, PDS5A, PDXDC1, PDZRN3, PHC3, PHF20, PHIP, PI4KA, PIGT, PLXDC2, PNKD, POGZ, PPP1R13B, PPP2R5E, PRAG1, PRKCE,
PRKCI, PRPF8, PSPC1, PSPH, PTAR1, PTPN14, PTPN21, PTPRE, PTPRG, PTPRS, QKI, R3HCC1L, R3HDM2, RAB7A, RABGAP1, RABGAP1L, RALGAPA1, RAP1B, RASA2, RASEF, RASGEF1B, RASSF8, RBM3, RBM6, RBMS1,
RBSN, RC3H1, RGS6, RILPL1, RIN2, RNF115, RNF130, RNF139, RNF150, RNF213, RNF38, RNF4, RORA, RPL29, RPL37A, RPL39, RPS10, RPS16, RPS2, RPS20, RPS21, RPS27, RPS5, RRAS2, RSF1,
RXRA, S100A10, S100A13, SASH1, SBF2, SCAF8, SCAI, SCMH1, SCUBE2, SDC4, SDCCAG8, SEC63, SEMA3C, SENP5, SERF2, SERINC5, SFXN2, SH3RF1, SHTN1, SIPA1L3, SKI, SKIL, SLC24A1, SLC24A3, SLC25A2,
SLC29A2, SLC2A1, SLC35F5, SLC39A10, SLC9A8, SLCO3A1, SLIT2, SMAD3, SMARCA4, SMARCC1, SMIM14, SMYD3, SNX29, SORT1, SOS1, SOS2, SPATS2L, SPECC1, SPG7, SPINT1, SPNS1, SPOPL, SPPL3, SPRED2, SPTSSB,
SQSTM1, SREBF2, SRSF3, SSBP3, ST6GALNAC2, ST8SIA6, STARD13, STC1, STC2, STRN, STRN3, STX16, SUCO, SUMO2, SYCP2, SYTL2, TACC1, TAOK3, TBC1D1, TBC1D12, TBC1D9, TBX2, TC2N, TCF25, TCF7L2,
TEAD3, TESK2, TFG, TGFB2, THSD4, TIAM1, TJP1, TJP2, TLK1, TLK2, TLN1, TMEM150C, TMEM164, TMEM238, TMEM245, TMEM41B, TMEM44, TMEM64, TNPO3, TNRC18, TNRC6C, TNS3, TOM1L2, TOP2A, TOP2B,
TP53, TPX2, TRAPPC8, TRIM56, TRIO, TRPC4AP, TRRAP, TSC22D1, TSG101, TTC6, TXNIP, TYW1B, UBE2E2, UBE2H, UBE2R2, UBE3C, UBR2, UBR5, UBTF, UGDH, ULK1, UPF2, UQCRFS1, USP3, USP32,
USP47, UVRAG, WDFY3, WDR44, WSB1, WWC1, WWP1, XPO6, XPO7, YAP1, YIPF4, YPEL2, ZBTB20, ZCCHC7, ZDHHC20, ZER1, ZFAND3, ZMYM5, ZNF101, ZNF217, ZNF236, ZNF43, ZNF609, ZNF678, ZNRF1

Down-regulated or lower (499):
SLC3A2, AP2B1, ZSWIM5, GSPT1, RAD51C, CLSTN2, UBE2G2, SYT1, RPS19, POLR2A, SNX6, CALR, KNL1, ARPC2, RPS7, POTEF, PICALM, NPLOC4, FTH1, RNASE1, UBE2M, ANKFY1, IFI27, BSG, ENO1,
RAD21, GSK3B, H2AZ1, PCDH7, ZNF106, ZMYND8, RDH11, DAD1, PBRM1, RPS8, ZBTB1, DCAF7, KYNU, PER2, NCOR2, TNPO2, MLEC, VTI1A, SETD3, RBL1, ADCY1, RPS29, RAB1A, KMT2A, SET,
SPTLC2, IGF1R, SLC19A1, POU2F1, IFNAR1, ACTN1, NR6A1, ATAD2, EIF5B, MECOM, SLC6A4, ZRANB3, CDV3, CLPTM1, SUPT6H, LRPAP1, IDI1, STRBP, HSP90AA1, PSMD7, BICD1, ZFP64, SEC31A, PHACTR4, SMG6,
NHERF1, CRTC1, ANKS1B, PCYOX1, NRG3, GALNT2, GPC6, HNRNPC, NBEAL1, VPS72, GNGT1, CTBP2, RBM47, RPL7L1, NOP58, APPBP2, SLC4A7, PPIB, CBX5, TASOR2, PSMB5, ITGB4, RHOBTB3, RARG, GFRA1,
NRIP1, ACTG1, BRIP1, BRI3BP, ZHX3, AP3B1, FASN, RBM15, KDELR1, E2F3, ZMPSTE24, CHCHD2, BCLAF1, LAPTM4A, HIF1A, GREB1, SERINC1, GTF3C4, DIAPH2, MDM2, LARP1, CENPK, RPSA, SRGAP2, COX6C,
LOC112694756, SEPTIN6, RPLP1, KIF13A, SLC7A5, VRK1, LDLR, RPL35, SERPINA3, HM13, MAST4, IFI6, TAF2, FBP1, SLC44A1, TUBB, RPS3, RPL31, ACIN1, CCT7, RNF216, IFITM3, CADPS2, LLGL2, NCAPG2,
CCT2, PRKDC, TIAL1, GAN, GRB2, ANAPC5, PSMD14, SCD, POLR2L, SLC35B1, CALM1, PFKL, MED13, RNF24, CDK13, GPHN, LCORL, PTRH2, TOB2, NIPSNAP1, AMZ1, SDK1, SURF4, MRTO4, ZBTB37,
ANAPC16, MCM7, RAB22A, DYNC2I2, RPL4, RPL27, CA12, GOLGA4, POLK, TRPS1, SQLE, RALY, UPF1, MKI67, LRP8, STUB1, FTSJ3, NHSL1, ZNF638, DLG5, CLDN3, TPM4, BCL2, ARRDC1, VAPA,
EPCAM, H3-3B, PUM1, HELZ2, LAPTM4B, RPS4X, MRPS11, TRERF1, KPNB1, CMIP, EP400, CALM2, RBM25, PARK7, FKBP4, UQCRC1, TM7SF2, ZHX2, PTPN11, MACROD2, ANP32B, EIF4B, CLU, GMDS, HDLBP,
INSIG1, P2RX4, GLG1, P4HB, DHX15, ABL1, FBXL18, TRIM37, DGKH, PROSER2, LRPPRC, ERBB4, CAPZB, REV3L, SLC44A2, NDUFS4, COX4I1, MRPL13, PRLR, DNPEP, CENPB, GOLGA2, EEF1A2, ATXN7, TMEM120B,
PRKAR1B, SIPA1L1, IPO4, PITPNC1, CYBA, PRKRIP1, CKAP5, BPTF, MBD4, CTCF, WIPF1, SLC39A11, LMBR1, HNRNPK, CENPP, SSR4, ANKRD11, NUCKS1, MSI2, FNDC3A, UNK, EHBP1, ZNF516, HNRNPD, DNA2,
TBK1, GTF3C1, KRT8, PRP4K, E2F6, TFF1, PRKCA, PIK3CB, SUMF2, PRXL2A, NOVA1, RFWD3, SRSF4, CLTC, PRR14L, ABCA12, BAZ1B, UBA1, RPL12, WDPCP, PARPBP, SSR2, MPHOSPH10, AGO3, SRGAP1,
ELOVL6, GFOD2, RPLP2, RPL28, YWHAZ, SERPINH1, NFATC2IP, HSP90AB1, TPM3, NCKAP1, PSMD6, CLN6, EEFSEC, NAALADL2, NCOA2, ZMIZ1, DHRS7B, GSE1, HSPA9, BRD3, RPS24, NCOR1, AARS1, ZNF714, LRP1B,
TPT1, TFRC, NAA50, PTGES3, SRRM1, CCND1, WDR59, RNF168, NPEPPS, PRKCSH, SELENOI, HOOK2, ASF1B, EIF4G2, ZBTB35, BCAS2, SAP30BP, PHB1, USP15, PTBP1, CGN, SSH2, SMC4, SLC25A1, TUBA1B,
SRPK2, KIF2A, JAK2, MRPS27, CSE1L, PREX1, EPHA6, THOC2, SNW1, RACK1, RPL38, ASH1L, MAP3K20, LUC7L3, KRT18, AKAP1, KDM2A, ATP2A2, SYNE2, BMP7, UGGT1, RPL19, GAPDH, ZFHX3, SMIM44,
TXN2, BRCA2, GALNT6, SLC12A2, DHX33, POLE2, UBE2O, H1-10, PLCB4, CTSD, ATP5F1B, SOX4, MALRD1, PKM, RPS17, TMEM178B, STAT3, NUP160, DHCR7, TULP4, PTDSS1, LRIF1, KIF4A, COL18A1, PTPN1,
YWHAB, ABCC1, MGP, B4GALT1, NECAB1, DEK, RAB14, ILF3, EMP2, PPIG, EEIG2, TMED9, RPL7, PTMA, HUWE1, NTN1, SND1, HADHA, SON, AKAP11, ATP2B4, SLC7A1, AK1, CENPN, AK7,
EIF4G3, HECW2, PPDPF, ZNF124, TUBD1, CEP128, RPRD2, CHD8, WWOX, CCDC47, SETD5, CYB561, AFG2A, VTA1, HCFC1, NME1, PPP1CA, MAGT1, CORO1B, MVD, THOC7, NECTIN2, DIAPH3, RAD51B, SACK1B,
TOP1, MICAL3, RREB1, HSPD1, GNAS, SYNGR2, TMED8, UBE2K, NUFIP2, PFN1, SSR1, PRKAR2A, RPL7A, SULF2, SLC1A5, SLC38A10, CD63, NUP214, CSDE1, KHSRP, NPC1, KIF20B, CLOCK, PPM1L, ADNP,
PROC, RAB10, KATNBL1, SYAP1, NR2F2, KCNK6, PMEPA1, PRRC2B, KCTD3, ZMYM4, EIF3A, NCAM2, MED12L, CASK, PRRC2C, MCM4, WASL, PRKD2, MZT2B, GTF2I, KARS1, SHLD2, TATDN1, CMSS1
